# GSE115328_1_v_5_lenalidomide_human

Organism: Homo sapiens
Source: Harmonizome dataset RummaGEO Drug Perturbation Signatures
Set type: drug perturbation
Association: gene-drug perturbation associations by differential expression of gene following drug perturbation
Measurement: gene expression by RNA-seq

osucll dmso 0 24h rep timepoint (h) 24 dose (micromolar) osu cll cell line vs osucll cc122 1 5h rep timepoint (h) 5 dose (micromolar) osu cll cell line (RummaGEO, )

Increased expression (4):
SIRPA, SLAMF8, TIFAB, TNFAIP2

Study: GSE115328
Link: https://rummageo.com/term-search?q=GSE115328
